Genes Down-Regulated In Migrating Neuroblasts Of R6/2 Vs WT PMID32681824
Mus musculus, Enrichr library HDSigDB Mouse 2021

Study: PMID:32681824
Set type: gene signatures collected for Huntington's disease research
Resource: https://www.hdinhd.org/

Genes (16):
- Adcy5 (adenylate cyclase 5)
- Atp2b1 (ATPase, Ca++ transporting, plasma membrane 1)
- Egfr (epidermal growth factor receptor)
- Gpm6b (glycoprotein m6b)
- Grin2b (glutamate receptor, ionotropic, NMDA2B (epsilon 2))
- Nfia (nuclear factor I/A)
- Nfib (nuclear factor I/B)
- Pcp4 (Purkinje cell protein 4)
- Pde10a (phosphodiesterase 10A)
- Penk (preproenkephalin)
- Phactr1 (phosphatase and actin regulator 1)
- Plcl1 (phospholipase C-like 1)
- Ppp3ca (protein phosphatase 3, catalytic subunit, alpha isoform)
- Scn4b (sodium channel, type IV, beta)
- Spag5 (sperm associated antigen 5)
- Zbtb20 (zinc finger and BTB domain containing 20)
